Organism: Homo sapiens
Source: Harmonizome dataset Carcinogenome Chemical Perturbation Carcinogenicity Signatures
Set type: small molecule perturbation
Association: gene-small molecule perturbation associations by differential expression of gene following small molecule perturbation
Measurement: gene expression by L1000 assay

Increased expression (49):
RELB SPAG4 KDM5A GLRX CEMIP2 KDM5D TIPARP DDX3Y EIF1AY TSKU ACAA1 CDC25B IL1B PHGDH GAA CTSL RBKS ZMYM2 FAH USP9Y RBM12B TNFRSF1A SHMT2 PROS1 IER3
TRIB3 RAB5B XPOT C1RL SERPINE1 CRTAP TXNDC5 ASNS CD302 RCN1 RPN1 EMC7 OLFML2B MTHFD2 R3HDM4 NCK2 CLPTM1 PRAF2 ST6GALNAC2 CTBS GALNT2 PYCR1 INSIG1 ACADVL

Decreased expression (59):
- PARP2 (poly(ADP-ribose) polymerase 2)
- PCNA (proliferating cell nuclear antigen)
- ADRB2 (adrenoceptor beta 2)
- SMC1A (structural maintenance of chromosomes 1A)
- GADD45B (growth arrest and DNA damage inducible beta)
- PUDP (pseudouridine 5'-phosphatase)
- PRR15L (proline rich 15 like)
- REEP1 (receptor accessory protein 1)
- SORBS3 (sorbin and SH3 domain containing 3)
- HERC6 (HECT and RLD domain containing E3 ubiquitin protein ligase family member 6)
- STMN1 (stathmin 1)
- BRD7 (bromodomain containing 7)
- CDS2 (CDP-diacylglycerol synthase 2)
- KDM6A (lysine demethylase 6A)
- ANKRD1 (ankyrin repeat domain 1)
- GRWD1 (glutamate rich WD repeat containing 1)
- TUBB6 (tubulin beta 6 class V)
- RGS2 (regulator of G protein signaling 2)
- MYBL2 (MYB proto-oncogene like 2)
- SNRPB2 (small nuclear ribonucleoprotein polypeptide B2)
- SNRPB (small nuclear ribonucleoprotein polypeptides B and B1)
- CDCA8 (cell division cycle associated 8)
- ELAC2 (elaC ribonuclease Z 2)
- DCTPP1 (dCTP pyrophosphatase 1)
- GINS3 (GINS complex subunit 3)
- KIF15 (kinesin family member 15)
- UBA1 (ubiquitin like modifier activating enzyme 1)
- ATP6V0B (ATPase H+ transporting V0 subunit b)
- IDH3B (isocitrate dehydrogenase (NAD(+)) 3 non-catalytic subunit beta)
- TOM1L2 (target of myb1 like 2 membrane trafficking protein)
- LOC124905557 (eukaryotic translation initiation factor 1A, X-chromosomal)
- NSFL1C (NSFL1 cofactor)
- CSTF2 (cleavage stimulation factor subunit 2)
- PDLIM2 (PDZ and LIM domain 2)
- OSGEP (O-sialoglycoprotein endopeptidase)
- HTR3A (5-hydroxytryptamine receptor 3A)
- CENPX (centromere protein X)
- HS3ST2 (heparan sulfate-glucosamine 3-sulfotransferase 2)
- DNAJB1 (DnaJ heat shock protein family (Hsp40) member B1)
- POLE (DNA polymerase epsilon, catalytic subunit)
- RAD51C (RAD51 paralog C)
- TBCC (tubulin folding cofactor C)
- GINS2 (GINS complex subunit 2)
- DDX39A (DExD-box helicase 39A)
- STS (steroid sulfatase)
- PSMD6 (proteasome 26S subunit, non-ATPase 6)
- KCNN1 (potassium calcium-activated channel subfamily N member 1)
- ATRIP (ATR interacting protein)
- RAD54L2 (RAD54 like 2)
- TCEA2 (transcription elongation factor A2)
- ABCG4 (ATP binding cassette subfamily G member 4)
- SAP30BP (SAP30 binding protein)
- SMAGP (small cell adhesion glycoprotein)
- ZNF219 (zinc finger protein 219)
- HIRIP3 (HIRA interacting protein 3)
- CTNNBL1 (catenin beta like 1)
- OXCT1 (3-oxoacid CoA-transferase 1)
- NASP (nuclear autoantigenic sperm protein)
- ADISSP (adipose secreted signaling protein)

Set: CRCGN017_MCF10A.TP53.M_24H:C02
3,3'-diindolylmethane 33.33 um perturbation at 24 h in MCF10A.TP53.M (Carcinogenome)
